GSE149901 3 V 0 ANLOTINIB HUMAN
Homo sapiens, Enrichr library RummaGEO DrugPerturbations 2025

Study: GSE149901
Set type: genes differentially expressed after treatment with a drug or compound
Resource: https://rummageo.com/

Up-regulated or higher (864):
AADAC, ABAT, ABCB1, ABCC4, ABCC5, ABCG1, ABCG2, ABI3BP, ABLIM1, ACP6, ACRV1, ACSS1, ACTG2, ADAM19, ADAM28, ADAMTS12, ADAMTS15, ADAMTS4, ADGRF3, ADGRF4, ADGRG1, ADGRG6, ADGRL1, AFAP1L2, AGBL3,
AGPAT4, AGR2, AK3, AKAP5, ALDH1A1, ALDH5A1, ALG10B, ALPP, AMIGO2, AMPD2, ANAPC13, ANGPT1, ANK3, ANKEF1, ANO6, ANTXR1, ANXA8L1, AP1S3, APCDD1, APOL6, ARB2A, ARGLU1, ARHGAP18, ARHGAP22, ARHGAP28,
ARHGAP32, ARHGAP9, ARHGEF11, ARL17B, ART4, ASIC1, ATAD2, ATAD5, ATL3, ATP10A, ATP1B1, ATP8A2, ATXN7L3B, AXIN2, B3GAT2, B3GNT6, B4GALT1, BAG1, BAG2, BARD1, BBOF1, BCAT1, BCKDHB, BCL2L15, BCL9,
BGN, BIVM, BLM, BMF, BMP4, BPNT2, BRCA1, BRIP1, BRPF3, BTBD7, BUB1B-PAK6, C14orf132, C18orf54, C1QTNF1, C1QTNF6, C20orf204, C4BPB, C4orf46, C8orf48, C8orf74, CACNA1D, CACNA1H, CADM1, CALHM3, CALM2,
CALU, CAMKK1, CANX, CAPN8, CARD10, CARMIL1, CASP2, CASP3, CASTOR2, CATSPERT, CAV1, CBX5, CBX8, CCDC144A, CCDC15, CCDC171, CCDC40, CCDC80, CCL3, CCNE2, CCNL2, CDC50B, CDC6, CDC7, CDH2,
CDH5, CDH6, CDK1, CDK6, CDON, CELF1, CEMIP, CEMIP2, CENPC, CENPQ, CENPS-CORT, CEP78, CFAP44, CFAP65, CFAP70, CGB3, CGB5, CGB8, CGNL1, CHAD, CHRAC1, CLDN14, CLDN18, CLDN2, CLEC12A,
CLEC2D, CLEC3A, CLSPN, CLSTN3, CNRIP1, CNTN2, CNTNAP2, CNTNAP3, COBLL1, COL12A1, COL1A1, COL21A1, COL4A1, COL4A2, COL4A5, COL5A1, COL6A3, COLQ, CPA4, CRACR2A, CRB2, CREB3L1, CREB3L2, CREBZF, CRIM1,
CRIP2, CRISPLD2, CROCC2, CRTAP, CRYBG1, CSTF3, CTNNAL1, CTNND1, CYP1A2, CYP24A1, CYP27C1, CYP2R1, CYP3A7-CYP3A51P, CYP46A1, CYP4V2, DAND5, DAPL1, DBR1, DCAF16, DCBLD1, DDX17, DENND11, DGCR8, DGKA, DHX40,
DIO2, DMAP1, DMD, DNA2, DNAAF19, DNAI4, DNAJB1, DNAJC3, DNAJC5, DNAL1, DNM3, DOCK1, DOCK4, DOCK5, DONSON, DPP10, DPY19L1, DPY19L3, DPYD, DPYSL5, DSCC1, DSN1, DTL, DTX3L, DYRK2,
DZIP1L, E2F7, E2F8, ECM2, EDIL3, EDN2, EED, EEF2K, EFEMP1, EFHC1, EFNA4, EFNA5, EHD2, EHF, EIF2AK2, ELOVL2, EML1, EML5, ENAH, ENC1, ENPP1, ENTPD7, EOGT, EPB41L4A, EPGN,
EPHA6, EPHB3, ERC1, ERMAP, ERN2, ERP27, ERV3-1, ERVMER34-1, ESAM, ESRRG, EXO1, EXOSC9, EYA4, FAM111A, FAM111B, FAM120C, FAM161A, FAM20C, FAM228B, FAN1, FANCB, FANCI, FANCL, FAT1, FAT3,
FAT4, FAXDC2, FBN1, FBN2, FBXO41, FBXO5, FCRL1, FDXACB1, FERRY3, FGD4, FHOD1, FIGNL1, FIRRM, FKBP14, FKBP5, FKBP7, FLRT2, FLRT3, FMN1, FMO5, FNDC5, FOXA1, FOXA2, FOXC1, FOXS1,
FRAS1, FRMD3, G3BP1, GABRE, GALNT1, GAS2L2, GASK1B, GATA3, GATAD2B, GCFC2, GCNT4, GDA, GFAP, GFOD1, GGCT, GGT5, GINS1, GLG1, GLI1, GLIPR2, GLP2R, GLYATL1, GMCL1, GMPS, GNAO1,
GNPTAB, GOLGA8N, GPD2, GPLD1, GPR19, GRAMD1A, GREB1L, GSTM2, GTF2I, GTF2IRD2B, GVQW3, H2BW2, HACD2, HASPIN, HAUS1, HAUS2, HECA, HEG1, HELLS, HESX1, HIBADH, HIF1AN, HLF, HNRNPDL, HOXC4,
HOXC6, HOXC8, HPSE, HS6ST2, HSD3B1, HSPA5, ID1, ID3, IFFO2, IFI44, IFI44L, IFNE, IFNGR1, IFT70B, IGF1R, IGF2BP1, IGF2BP3, IGFBP5, IGSF11, IHH, IL13RA1, IL18R1, IL1R1, IL22RA2, INPP4B,
IPO5, IRAK4, IRF9, IRX3, ISLR, ISLR2, ITGB6, JAK1, JAKMIP3, JAM2, JAML, JAZF1, JPT1, JRK, KANSL1, KAT6A, KATNAL2, KCNB1, KCNC4, KCNK3, KCTD21, KCTD6, KIAA0232, KIAA0319L, KIAA0825,
KIF13A, KIF7, KLHL23, KLHL3, KLHL42, KLHL9, KLK10, KLK6, KMT2A, KRT13, KRT14, KRT16, KRT18, KRT19, KRT4, KRT6A, KRT71, KRT8, KRT9, LAMC1, LCLAT1, LCMT2, LDB2, LEFTY1, LEMD3,
LGALS12, LGR4, LGR6, LHFPL5, LHX1, LHX2, LIMCH1, LIMS1, LIPH, LMBR1, LNPEP, LONRF2, LOXL3, LOXL4, LPGAT1, LRIG3, LRP12, LRP2, LRRC34, LRRC37A3, LRRN2, LSM11, LSP1, LTA4H, LTB4R2,
LUC7L2, LUM, LXN, LYPD1, LYVE1, MACIR, MACROH2A2, MAGEA2, MAGED1, MAGI3, MAML3, MAP1B, MAP2K6, MAP3K14, MARCHF6, MARF1, MAST4, MAT2A, MATCAP1, MATN2, MBNL3, MBOAT1, MC1R, MCAM, MCL1,
MCM8, MDM4, MEIS2, MINPP1, MLPH, MMP12, MORC1, MORC4, MRTFA, MSH2, MSH6, MSRB3, MSS51, MTARC1, MTERF2, MTFR2, MTPN, MTR, MUC5AC, MXD4, MYB, MYH14, MYLK2, MYO1B, NAA50,
NAB1, NAP1L2, NAPEPLD, NASP, NAV1, NCALD, NCKAP5, NCSTN, NDUFAF6, NFATC2, NFIA, NFIB, NHEJ1, NHS, NOL4L, NOTCH3, NPEPPS, NPHP1, NPY4R2, NPY5R, NR2F1, NRCAM, NRDE2, NRP1, NRP2,
NT5DC1, NUP153, NUP155, NXPH2, OGT, OLFM4, ONECUT2, OPN3, OR11G2, OR2M3, OR51B2, OR5A2, OSTC, OTOP2, OTULINL, P2RY6, P3H2, PADI2, PAFAH1B1, PAIP2B, PAPSS2, PARP9, PARVA, PATJ, PAX2,
PBX1, PCDHA4, PCDHB14, PCDHB16, PCDHB2, PCDHB8, PCDHGA8, PCED1B, PCSK5, PDE1A, PDE1C, PDE4B, PDE4D, PDE7B, PDLIM1, PDLIM5, PDZK1, PEAK1, PELI2, PFKFB3, PFN4, PGM1, PHEX, PIAS1, PITPNB,
PJVK, PLA2G12A, PLA2G2D, PLA2G5, PLAT, PLCH1, PLEKHG4B, PLEKHG6, PLEKHH2, PLEKHS1, PLS3, PLSCR1, PLSCR2, PMEPA1, PNMA8A, POLA1, POLD3, POMK, PRDM1, PRIM1, PRKD2, PRKDC, PRPF38B, PRR12, PRR33,
PRRC1, PRRT3, PRSS23, PRSS51, PTGDS, PTGES, PTGIS, PUS3, RAB10, RAB14, RAB2B, RAB31, RAPGEF4, RAPH1, RARA, RARB, RASA4, RASA4B, RASGRP1, RASGRP3, RASL11A, RBFOX2, RBL1, RBM23, RBM3,
RBM43, RBM5, RBMS3, RBP5, RECK, REG4, RELL1, RERG, RFC3, RFX6, RGS4, RHOBTB3, RIN2, RIPK4, RIPPLY1, RMI1, RNASEL, RNF128, RNF144B, RNF168, RNF20, RORA, RP1L1, RPTN, RSAD2,
RSRP1, SACK1A, SAMD11, SBK1, SBK2, SCEL, SCG2, SCN1B, SCN3A, SCN8A, SCUBE3, SDSL, SEC24D, SEL1L, SELENOP, SELL, SEMA4C, SEMA4G, SEMA5A, SEMA6D, SENP1, SERHL2, SERPINB5, SERPINE1, SETD5,
SFRP4, SFT2D2, SGPL1, SH2D1B, SH2D6, SH3YL1, SHC3, SIDT1, SKIL, SLAMF7, SLC13A4, SLC20A2, SLC22A5, SLC24A1, SLC25A12, SLC25A16, SLC25A37, SLC25A47, SLC25A48, SLC26A2, SLC29A1, SLC30A1, SLC35G1, SLC39A11, SLC39A8,
SLC40A1, SLC46A3, SLC4A4, SLC5A1, SLC6A18, SLC7A7, SLC9A7, SLC9B1, SLCO2A1, SLF2, SLFN13, SLIT3, SMAD6, SMAD7, SMAD9, SMIM29, SORBS2, SOX5, SP6, SPATA13, SPATA46, SPDEF, SPDYE1, SPDYE17, SPDYE2,
SPIN4, SPOCK1, SPTLC3, SPTSSB, SRD5A1, SRGAP1, SRSF10, SSC5D, SSH2, SSPN, STAG3, STARD13, STAT1, STEAP2, STK32A, STON2, STRA6, SULF1, SULF2, SULT1B1, SUPT16H, SYNE1, SYNJ1, SYNJ2, SYNPO2,
SYT15B, SYT8, SYTL2, TACC1, TAGLN, TAS2R3, TBC1D10B, TCAF1, TCF7L2, TCHH, TENM2, TENM3, TES, TFDP2, TFPI2, TGFB3, TGFBI, TGFBR3, THEM4, TIGD2, TLR6, TLR8, TMCO6, TMED8, TMEM132E,
TMEM168, TMEM245, TMEM26, TMEM64, TMX4, TNFAIP8, TNFRSF11A, TNFRSF11B, TNFRSF19, TNS1, TNS4, TNXB, TOMM20, TOMM70, TOPBP1, TP53BP1, TRABD2B, TRAM1, TRAM2, TRIM13, TRIM26, TRIM5, TRIM56, TRIR, TRMT9B,
TRPA1, TRPC1, TRPS1, TRPV6, TSPAN11, TSPAN8, TSPYL4, TTC17, TTC23L, TTLL7, TUBB2B, UBAP1L, UBE2A, UBE2H, UBL3, UGDH, UGGT1, UHMK1, UNC5CL, UNG, UPK3B, USP37, USP6, UXT, VAX2,
VCAM1, VMA21, WDFY2, WDR76, WEE1, WEE2, WNT5A, XKRX, XNDC1N, XRCC2, XRCC5, XYLT1, YWHAB, ZBTB14, ZBTB34, ZC3H4, ZC3HAV1, ZDHHC23, ZFHX3, ZFP62, ZKSCAN2, ZMAT1, ZMIZ1, ZNF117, ZNF136,
ZNF180, ZNF181, ZNF311, ZNF331, ZNF367, ZNF445, ZNF483, ZNF519, ZNF528, ZNF548, ZNF630, ZNF700, ZNF83, ZSWIM5

Down-regulated or lower (1189):
A4GALT, AACS, AARS1, ABCF1, ABHD3, ABHD6, ABLIM3, ACACA, ACBD7, ACLY, ACSL1, ACSS2, ACTA2, ADI1, ADIPOR2, ADM, ADM5, ADORA2B, AEN, AFAP1L1, AFF3, AGAP1, AGBL5, AGTRAP, AIRIM,
AJUBA, AK1, AKAP8L, AKIRIN2, ALAS1, ALDOC, ALYREF, AMDHD2, AMZ2, ANAPC16, ANKRD27, ANKRD33B, ANKRD37, ANKS1A, ANKS3, ANXA5, ANXA7, AOC3, AP1S1, AP3D1, AP5Z1, APH1A, APH1B, APLN, APOBEC3B,
AQP11, AREG, ARHGAP27, ARHGDIA, ARHGEF2, ARIH2, ARRDC1, ASB2, ASNS, ATF3, ATF4, ATG101, ATG3, ATG4D, ATP1A4, ATP5IF1, ATP5MK, ATP6AP1, ATP6V0A1, ATP6V0A4, ATP6V0B, ATP6V0C, ATP6V0D2, ATP6V1B2, ATP6V1E1,
ATXN2L, AURKA, AVPI1, AXIN1, AZIN1, B3GAT3, B4GALT3, BAG3, BAIAP2, BAIAP3, BAK1, BANP, BAX, BAZ2A, BCAR1, BCKDK, BCL2L12, BCL2L2, BEST1, BHLHE40, BICD2, BIK, BIRC5, BLVRA, BMP2,
BNIP3, BOD1, BORA, BPGM, BSPRY, BTBD2, BTBD3, BTN2A1, BUB1B, C11orf68, C14orf119, C16orf89, C1orf159, C2orf42, C5orf34, C7orf57, CA9, CABYR, CACYBP, CALM3, CAMSAP3, CAPN1, CAPN10, CAPN15, CARD19,
CARS1, CARS2, CASZ1, CBARP, CCDC154, CCDC77, CCDC85C, CCN3, CCNB1, CCNB2, CCNDBP1, CCNI, CCNK, CCNQ, CCRL2, CCT4, CCT5, CD22, CD63, CD68, CD70, CD79A, CD82, CD9, CDC20,
CDC34, CDC42BPB, CDCA8, CDCP1, CDK2AP2, CDKN2D, CDKN3, CDR2, CDR2L, CDYL, CEBPB, CENPA, CENPW, CEP164, CEP295NL, CERS1, CETN2, CHAC1, CHCHD3, CHKA, CHMP7, CHRNB2, CIAO2B, CIB1, CITED2,
CIZ1, CKS2, CLASRP, CLCN6, CLCN7, CLEC1B, CLIC1, CLIP2, CLK3, CLN3, CLTA, CMC2, CNIH4, CNOT12, CNOT3, CNTROB, COA6, COBL, COLEC12, COPRS, COQ5, CORO1B, COX17, COX4I1, COX7A2L,
COXFA4L3, CPNE7, CPPED1, CPSF4, CRAMP1, CRAT, CREB3L4, CRNN, CRTC2, CSF2, CSNK1G2, CSNK2A2, CSRNP2, CST2, CSTB, CTBP2, CTDP1, CTNS, CTSL, CTTN, CUTA, CXCL1, CXCL2, CXCL3, CXCL8,
CYB5B, CYFIP2, CYP51A1, CYRIA, CYTH2, CYTH3, DAPK3, DAXX, DAZAP1, DBF4B, DBI, DCAF4, DDAH2, DDIT3, DDIT4, DDX39A, DDX41, DEDD2, DEF8, DENND1A, DEPP1, DEXI, DGKZ, DHCR24, DHCR7,
DHDH, DHRS2, DHRS7, DHX16, DHX32, DHX34, DHX37, DHX38, DKC1, DNAJB2, DNAJB6, DNM2, DNTTIP1, DOHH, DPP9, DRAP1, DTX2, DTX4, DTYMK, DUSP12, DUSP3, DUSP4, DUSP5, DUSP6, DUSP8,
DVL1, DVL2, ECH1, ECM1, EDC3, EEF1AKMT4, EGFL7, EGLN2, EGR1, EGR2, EGR3, EHD1, EHMT2, EI24, EIF1, EIF2B2, EIF4G2, ELL, ELMO2, ELOVL5, EMC7, EMC9, EML2, ENO2, ENTR1,
ENTREP3, EOLA2, EPG5, EPN1, ERAL1, ERFE, ERG28, ERICH1, ERP29, ESRRA, ETF1, ETFA, ETV4, ETV5, EXOC3, FABP4, FADS2, FAM162A, FAM216A, FAM220A, FAM50A, FAM53C, FAM89A, FASN, FBRS,
FBXL19, FBXO32, FBXW7, FCAMR, FCRLA, FDFT1, FDPS, FDXR, FFAR1, FGFBP1, FKBP4, FLCN, FLOT1, FLYWCH1, FMNL1, FN3K, FOS, FOSB, FOSL1, FOXK2, FOXM1, FOXO3, FPGS, FTL, FTSJ3,
FXR2, FXYD3, FZD9, GABARAPL2, GADD45A, GAK, GALE, GALR2, GAR1, GARS1, GATA4, GBA2, GBE1, GCC1, GCM1, GDF11, GDF15, GDNF, GET4, GFPT2, GIPC1, GIT1, GJA3, GJD3, GLIS2,
GLRX3, GLRX5, GLS2, GM2A, GMIP, GNA11, GNA12, GNB1, GNB2, GNPDA1, GOLGA7B, GOLT1A, GON4L, GPBP1L1, GPN1, GPRC5B, GPS2, GPX1, GRAMD2B, GRB10, GRK6, GRPEL1, GTF2A2, GTF2B, GTF2E1,
GTF2IRD1, GTPBP2, GTPBP6, GTSE1, GULP1, H1-10, H2AB1, H2AC4, H2AJ, H2AZ1, H2BC11, H2BC21, H2BC4, H2BC5, H3-3B, H3-7, H3C13, H3C7, H4C15, HABP4, HAGH, HAP1, HAX1, HCCS, HDAC6,
HDAC7, HDAC9, HELZ2, HERPUD2, HES6, HEXB, HINFP, HIP1R, HIRA, HKDC1, HLA-E, HMG20B, HMGA1, HMGB2, HMGB3, HMGCR, HMGCS1, HMGXB3, HOMER3, HPCAL1, HPS1, HRAS, HS1BP3, HSD17B12, HSD17B7,
HSD3B7, HSF1, HSPA1B, HSPB1, HYAL3, ICAM1, ICAM3, ICOSLG, IDH1, IDI1, IFI27L1, IFI30, IFNGR2, IGBP1, IGFBP1, IKBKE, IL1A, IL1B, IL1RN, IL32, IL37, IL6R, ILF2, ILK, ILRUN,
IMMP1L, INPP1, INPP5D, INPP5E, INSIG1, INTS15, IRAK1, IRF3, IRS2, ISG20, ITGB1BP1, ITM2C, ITPK1, ITPKC, ITPR3, JADE2, JMJD6, JUN, JUND, JUP, KATNA1, KCMF1, KCNAB2, KCNK1, KCNMA1,
KCTD11, KCTD5, KDM4B, KDM4C, KDM6B, KGD4, KHDRBS3, KHNYN, KIAA1191, KIAA2013, KIF1C, KIF20A, KIF3B, KIF3C, KIF4A, KIFC3, KLC3, KLF13, KLF4, KLF6, KMT5A, KNSTRN, KXD1, KYAT1, LACTB,
LAMB4, LAMTOR2, LAMTOR4, LATS2, LBHD1, LCMT1, LCN2, LDHA, LDLR, LIF, LIN37, LIPG, LMAN2L, LMBR1, LMNA, LMX1B, LOC102724560, LOC112694756, LONP1, LPAR2, LPCAT1, LPIN1, LRCH4, LRFN4, LRP8,
LRRC8A, LRWD1, LSM10, LSM14B, LSM4, LSM5, LSR, LTAP1, LTBR, LTO1, LYSET, M6PR, MAD2L2, MAF1, MAFF, MAFG, MAFK, MAGI1, MAML1, MAP1LC3B, MAP1S, MAP2K2, MAP2K3, MAP3K10, MAP3K11,
MAP3K9, MAP4K4, MAPK3, MAPKAPK2, MAPKAPK3, MAPRE1, MARK2, MARK4, MARS1, MAT1A, MBD1, MBD3L2B, MBD6, MBOAT7, MED10, MED30, MEF2D, MEGF9, METRNL, METTL13, METTL23, METTL3, MEX3A, MEX3C, MGAT4B,
MGLL, MGST1, MGST3, MICA, MICOS10-NBL1, MID1IP1, MIEN1, MIIP, MIMS1, MIMS2, MKNK2, MLF2, MLLT10, MLXIPL, MMAB, MMACHC, MOB2, MOB3A, MOGAT1, MOGAT2, MORC2, MORN4, MPC1, MPV17L2, MRGBP,
MRGPRE, MRNIP, MROH1, MROH6, MRPL18, MRPL51, MRPL58, MRPL9, MRPS7, MSMO1, MSMP, MTA2, MTFMT, MTFR1, MTHFD1L, MTMR14, MTSS2, MUS81, MUSK, MVD, MVK, MYC, MYL12A, NAA80, NADSYN1,
NANOS1, NAT9, NAV2, NCF2, NDE1, NDRG1, NDUFA7, NDUFV2, NECAP2, NECTIN2, NEDD4L, NEIL2, NEK8, NELFB, NELFE, NEMP1, NEURL3, NFIL3, NFKB1, NFKB2, NFKBIB, NFKBIE, NGDN, NGLY1, NHERF1,
NIBAN2, NIF3L1, NLRP2B, NOB1, NOCT, NOP2, NOSIP, NOTCH1, NPAS2, NPC1, NR1D1, NR1H2, NR4A1, NR4A3, NRBP2, NSDHL, NSMCE2, NSUN2, NT5DC4, NTAN1, NTPCR, NUDCD2, NUDT14, NUDT6, NUP37,
NUP98, NUPR1, NXF1, OCIAD2, ODF2, OR4D1, ORAI3, OSBP, OSBPL10, OXNAD1, OXSR1, P4HA1, PABPN1, PADI3, PAK1IP1, PAK4, PARD3, PARD6A, PAX8, PCDHGC3, PCID2, PCYT2, PDCD6, PDE6D, PDE9A,
PDZD2, PET117, PFDN2, PFKFB4, PGAM4, PGAP6, PGF, PGK1, PGPEP1, PGRMC1, PHF1, PHF7, PHGDH, PHLDA1, PHLDA2, PHLDA3, PHLDB3, PHYH, PI4K2A, PI4KB, PICK1, PIF1, PIH1D1, PIK3AP1, PIM2,
PIM3, PIMREG, PIP4K2A, PIP5K1A, PISD, PITPNC1, PKN1, PKNOX2, PKP4, PLA2G4C, PLA2G6, PLCG2, PLD6, PLEKHB2, PLEKHM1, PLEKHM2, PLIN2, PLIN3, PLIN4, PLK1, PLK2, PLK3, PLOD3, PLPBP, PLXNB3,
PNPLA3, POC1A, POFUT2, POLGARF, POLR1H, POLR2A, POLR2C, POLR2H, POLR2K, POLR3E, POLRMT, POMT1, PPME1, PPP1R12C, PPP1R15A, PPP1R16A, PPP1R18, PPP1R26, PPP2CA, PPP2CB, PPP2R2D, PPP2R5B, PPP2R5D, PPP3CA, PPP6R1,
PPY, PRDM4, PRDX5, PRELID1, PRKAG2, PRNP, PRR11, PRR13, PRR14, PRTN3, PSEN1, PSMB4, PSMB7, PSMD9, PSRC1, PSTPIP2, PTDSS2, PTPMT1, PTPN23, PTPRH, PTPRR, PTS, PTTG1, PWP2, PWWP2B,
PXDC1, PXDN, PYGM, QPCTL, R3HCC1, RAB26, RAB29, RAB32, RAB3IL1, RAB4B, RAB7A, RAC2, RACGAP1, RAD23A, RAI1, RALGDS, RALY, RAMAC, RANBP10, RANGAP1, RAP1GAP, RAPGEF1, RAPGEF3, RASA3, RASSF1,
RBM12, RBM38, RBM42, RBM8A, RCAN1, RCL1, RDH11, REEP4, RELB, REPIN1, REXO1, REXO4, RFPL4A, RGL2, RHBDF2, RHEB, RHPN2, RIPOR1, RITA1, RMC1, RMND5A, RNASE1, RNASE6, RNASE7, RNF10,
RNF122, RNF138, RNF145, RNF19B, RNF223, RNF26, RNF40, RNF41, RNF44, RNF5, RNF7, RP9, RPP38, RPS27L, RPS6KA1, RRAGA, RRAGC, RRAGD, RREB1, RTCB, RTN2, RTN4, RTN4R, RUMY2, RUMY4,
RUVBL2, S100A14, S100A9, SAA2, SAMD4A, SAMD4B, SAP30, SAP30BP, SAPCD2, SARS1, SART1, SAT2, SBF1, SBNO2, SC5D, SCD, SCGB1D1, SCLY, SCRIB, SCRN1, SCYL1, SDC4, SDHB, SDHD, SDR16C5,
SEC14L2, SELENOS, SEMA4B, SENP3, SEPHS1, SEPHS2, SERINC2, SERPINA1, SERTAD1, SERTAD2, SFSWAP, SFT2D1, SFXN3, SH2B1, SH2B2, SH2B3, SH2D5, SH3BP5, SH3BP5L, SH3D19, SH3RF3, SHB, SHISA9, SHROOM3, SIGIRR,
SIGLEC5, SIN3B, SIRAL1, SIRPB1, SIRT2, SIRT7, SLC11A2, SLC16A14, SLC25A1, SLC25A13, SLC25A23, SLC25A25, SLC25A30, SLC25A33, SLC25A38, SLC25A4, SLC25A43, SLC25A44, SLC26A6, SLC27A4, SLC2A4RG, SLC2A6, SLC31A1, SLC31A2, SLC35E1,
SLC35F3, SLC37A2, SLC41A1, SLC45A3, SLC50A1, SLC52A2, SLC6A8, SLC75A1, SMAGP, SMARCB1, SMARCD1, SMG5, SMIM26, SMIM29, SMTN, SMURF1, SNAPC4, SNN, SNRPC, SNTA1, SNTB1, SNUPN, SNX15, SNX18, SNX3,
SNX8, SNX9, SOAT2, SOD2, SOX12, SPAG5, SPAM1, SPANXD, SPEGNB, SPHK1, SPNS2, SPRING1, SPRY2, SPTSSA, SQLE, SQOR, SQSTM1, SRCIN1, SREBF2, SRF, SRGAP2, SS18, SSNA1, SSX7, STAP2,
STARD10, STARD4, STARD8, STAT3, STAT6, STIP1, STK10, STK11, STK25, STK39, STX10, STX1B, STX3, STX4, STXBP1, STXBP2, SUN2, SUPT5H, SWI5, SYNE3, SYS1, TADA2B, TANGO6, TBC1D22B, TBL2,
TBP, TCF20, TCF7L1, TCP1, TDRKH, TENT4A, TFE3, TFIP11, TGFA, TGIF1, THAP3, THAP4, THAP8, TICAM1, TIMM44, TINAGL1, TIPE1, TKTL1, TLE1, TLNRD1, TM7SF2, TMBIM1, TMEM147, TMEM14C, TMEM154,
TMEM158, TMEM255B, TMEM52, TMPRSS2, TMPRSS7, TMSB10, TMUB2, TNFAIP3, TNFRSF10A, TNFRSF10B, TNFRSF9, TNIP1, TNIP2, TNK2, TNRC18, TOLLIP, TOM1, TOP1MT, TOX4, TP53BP2, TP53INP2, TPD52L2, TPI1, TPRN, TPT1,
TPTEP2-CSNK1E, TPX2, TRABD, TRAF1, TRAPPC3, TRIB3, TRIM25, TRIM69, TRMT112, TRMU, TROAP, TSC1, TSG101, TSPAN5, TSR3, TSSC4, TTC7B, TTL, TUSC2, TWNK, UAP1L1, UBALD1, UBALD2, UBAP1, UBB,
UBE2E3, UBE2F, UBE2J2, UBE2O, UBE2Q1, UBE2S, UBE2T, UBN1, UNC45A, UPP1, UQCRFS1, UQCRH, USF2, USP19, USP36, UST, VAC14, VAV1, VDAC2, VEGFB, VEGFC, VGF, VIM, VMA12, VPS37B,
VPS37C, VRK3, VTA1, VWA5B2, WASF2, WBP2, WDR45B, WDR77, WDSUB1, WLS, WRNIP1, WWP2, XDH, XPC, XPO6, XRRA1, YARS1, YIF1B, YY1AP1, ZC3H12A, ZC3H3, ZC3H7B, ZC3HC1, ZFAND2A, ZFTA,
ZFYVE27, ZKSCAN5, ZMAT5, ZMIZ2, ZNF165, ZNF202, ZNF205, ZNF316, ZNF48, ZNF513, ZNF598, ZNF777, ZPR1, ZSWIM4
